Organism: Homo sapiens
Source: Harmonizome dataset LINCS L1000 CMAP CRISPR Knockout Consensus Signatures
Set type: gene perturbation
Association: gene-gene associations by differential expression of gene A following perturbation of gene B
Measurement: gene expression by L1000 assay

Increased expression (249):
SSBP2 HOPX TACSTD2 MAP7 TSPAN13 KRT17 AGR2 MYO5C NUDT9 PAPSS1 MAGEA3 CSRP3 HP ITGA6 GJA1 PPP1R3C RRAGA CPD ALDH7A1 HBB CAV2 ERG FGFR3 MAGEB2 SPTSSA
PSMD10 LTF RGCC PEA15 SRSF1 DEFB1 KRT14 TPD52L1 HSPA4L PERP CAV1 GSTA4 SH3YL1 AKR1C3 APOLD1 CSTA SCRG1 ID2 SLC39A6 SPINK2 NFATC3 HHEX YAP1 VAMP7 EFHD1
CTTN COMMD10 IMPA2 CD99 MARCHF7 GSTA1 SRP54 RHOB ADO MAGEA12 TCF4 SDC2 COL15A1 CDS1 MAPK1 APOD CYB5A PEX3 RHOA H1-2 RNF141 SC5D TMEM106B F13A1 SEPTIN10
CLU EXOC5 DLG1 MAN2A1 ARHGAP29 TMEM135 SAP30 ARPP19 NXT2 RDX ECHDC1 GASK1B TCTA RIN2 FAM3C RAB25 CHPT1 TSPAN6 CHN1 KAZN MPZL2 GARS1 NDUFB6 CLDND1 GLUL
ORMDL2 PRDX1 DIO2 PPP4R1 CREBZF MYO1B SSX1 ATP6V1C1 CAPRIN1 S100A14 PLBD1 CREB1 CCR1 CD34 ATXN1 GDE1 SCAMP1 TMEM168 CD93 SMARCA1 BTBD3 ARHGDIB CKS2 VWF TCIM
YBX3 TSPAN5 SFTPB ADAM10 EFNA1 ETNK1 KRT16 EDRF1 GNA11 RAPGEF5 ARL4A CALCOCO2 CD59 QDPR S100A2 ARHGAP12 DRC9 COL4A5 ZBTB5 VSIG4 LMO2 INSIG2 HMGB3 GTF2A2 FBXL5
POLG2 SMAD5 TAF9B MRTFB MAGEA1 STAT3 RXRA TMEM70 PFN2 SDHAF3 COMMD3 C1QB COG5 FOXC1 HIPK3 MYCN AQP4 CCL14 PTBP3 MGP NIPBL DAZAP2 PLPP3 MALL CD9
FKBP1B CD44 HIC2 SPRY1 MED21 BPGM TMEM267 MOB4 MRPL42 ARFIP1 LMAN1 RER1 PBK PLK1 SNAPC3 CLDN1 PROM1 PEX11B CHI3L2 ENSA MARCO SFN ARL1 CLCA2 ATF7IP
QKI COMT RNF14 MIOS AGPAT5 MAPK6 ALDH2 ELOVL5 SLC31A2 PRKCZ TRAM1 CCNG2 TMSB15A EIF4G1 SAR1B SLC25A46 RAD23B ARL5A EXPH5 RPRD1A PYGL STOM NCBP2 OGT XIC
AKR1B10 GSTM3 ANKRD17 BSG YIPF6 TMEM165 ZNF226 CLDN10 KANK1 CPB1 CD164 HEBP2 RNASE1 ASF1A CXCL10 TDO2 DAD1 CEP76 STX6 HLA-DMB PDK4 UAP1 UTRN VAMP8

Decreased expression (250):
CXCL12 IFIT1 LGALS3BP ISG15 IFI6 MX1 GREM1 CXCL14 CRABP1 THBS1 IFI27 TXLNA IFITM1 BMP4 TCN1 PLAT MX2 HERC6 AOC1 SEZ6L2 PAPSS2 LXN BPHL RGS4 IFI44L
PRKCA TIMM22 COG7 CDH2 AKAP12 AKAP8 IFIT3 ASS1 TFF1 OAS1 ROBO1 MEN1 SLC67A1 PCSK1N CEACAM7 CEMIP THBS2 CTSD CXCL8 BMP7 CHGB XAF1 P2RX5 PTGER4 IL7R
RCAN1 FAM171A1 MUC2 CFB HSPB1 MVP CEACAM5 BAMBI CRELD2 PARP12 COL10A1 BEX1 RSAD2 MDK PITX3 OAS3 TCEAL2 NVL NEFM OPTN SDC1 L1CAM LEFTY1 PADI2 MKNK2
SERPINF1 IRF7 PNMA2 ISG20 C3 VIM FADS1 TMEM176B SP100 TOX KCNJ16 BSDC1 TMEM176A AKT3 COL6A3 PPBP TRIM14 MMP9 BST2 ARMCX1 IGFBP5 NELL1 SPRY2 WARS1 TFPI2
IFI44 TRIB2 TNIP1 ANK2 CREB3L1 PAN2 PTPRN2 SFRP4 NR2F2 RTN2 IFITM2 BCL2A1 LY6E PLN IFRD2 MYH7B PLAUR SLCO4C1 CAMK2B JMJD6 IFI35 CDH1 FAIM EEF1A2 IKBKE
TUBB2B INHBA IRF9 PTP4A2 SYT1 SP110 RAB6B KCNK12 FCGBP ADD3 PF4 MME MSLN KRT20 IFITM3 PARM1 HERC5 SHFL ADH1B PABPC4 MS4A12 IFIH1 P3H2 DPEP1 MAB21L2
SCG5 OPHN1 CDC42BPA C1R MATN2 SEMA3B DAXX GOLGA8A TNC ATP1A1 VEGFA PDZK1IP1 PNMA8A CNN1 FHOD3 CHRNA3 TNFSF10 ZNF160 GREB1 PDGFRL DKK3 EPHB2 SPINK4 EIF5A GMPR
CST1 GPI LCN2 ARPC1B JADE2 PRUNE2 EPS8L3 GAS1 LIF AOX1 UBE2L6 RBM34 LYN RNF144A LINC00623 MXRA8 DDX60 DACT1 ASPN SUPV3L1 CD177 SLC4A4 OAS2 PPIB TGFB1I1
DNASE1L3 RAB29 HSPA1A GPA33 CDH6 C1S ALOX15B AGTR1 CDH17 POLR2I IL17RB MYO1C GAL SPARC RIGI SEMA3C PHLDA2 SF3A3 NMRK1 ATG13 CLDN8 AXL CDV3 C7 DEGS1
ABCB1 TAPBP SCGB2A1 KIAA0319L CHGA NR1H2 FBXO11 TFPT SALL2 HMGA1 HS3ST2 SLCO3A1 ABCC3 ZG16 ASCL1 CALB1 IPO13 TPM2 PCP4 DDX11 MEG3 BRCA1 RPL36 NPIPB3 TPBG

Set: CD63
CD63 molecule. The protein encoded by this gene is a member of the transmembrane 4 superfamily, also known as the tetraspanin family. Most of these members are cell-surface proteins that are characterized by the presence of four hydrophobic domains. The proteins mediate signal transduction events that play a role in the regulation of cell development, activation, growth and motility. The encoded protein is a cell surface glycoprotein that is known to complex with integrins. It may function as a blood platelet activation marker. Deficiency of this protein is associated with Hermansky-Pudlak syndrome. Also this gene has been associated with tumor progression. Alternative splicing results in multiple transcript variants encoding different protein isoforms. [provided by RefSeq, Apr 2012] (NCBI Entrez Gene Database, 967)
Link: https://ncbi.nlm.nih.gov/gene/967
